RELA KD HUMAN GSE1676 CREEDSID GENE 1787 UP
Homo sapiens, ChEA3 benchmark signatures

Content: genes that go up after a single transcription factor is knocked out, knocked down or overexpressed (GEO study)

Genes (433):
AARS1, ACLY, ACOT7, ACP1, ACTB, ADAMTS1, ADRM1, ADSL, AHCY, AIFM1, AIMP2, AK2, AKR1B1, ALDOA, ANP32A, AP2M1, AP2S1, AP3D1, APEX1, APRT, ARCN1, ARF1, ARF3, ARF4, ARF5,
ARL2BP, ARPC1A, ARPC5L, ASNS, ATIC, ATP1B3, ATP2A2, ATP5F1A, ATP5F1B, ATP5MC3, ATP5MF, ATP5PO, ATP6AP2, ATP6V0B, ATP6V1B2, ATP6V1G1, ATXN10, AURKA, BAMBI, BASP1, BCAP31, BIRC5, BSG, BUD23, C1QBP,
CADM1, CAPNS1, CBFB, CBX3, CCT2, CCT3, CCT4, CCT6A, CCT7, CCT8, CDC123, CDC20, CDC25A, CDC25B, CDK4, CERS2, CHCHD2, CKB, CKS1B, CKS2, CLPTM1, CLTA, CLTC, CNBP, CNIH1,
CNOT7, COPB2, COPS3, COX4I1, COX5A, COX5B, COX6B1, COX6C, COX7B, COX8A, CSNK2A1, CYC1, CYCS, DAD1, DBI, DCTN3, DDOST, DDX1, DDX21, DDX5, DHCR24, DHX15, DKC1, DNAJA1, DNAJC7,
DRG1, DSTN, DYNLT3, ECHS1, EID1, EIF2B3, EIF2S2, EIF3CL, EIF3I, EIF3K, EIF4A1, EIF4G2, EIF4H, EIF5A, EIF6, ELAVL1, ELOB, EMC8, ENO1, ENTREP3, ETF1, ETFA, FASN, FDFT1, FHL1,
FKBP1A, FKBP4, GABARAPL2, GAPDH, GARS1, GCSHP5, GDI2, GEMIN4, GET3, GINS2, GLA, GNB1, GNG10, GNL3, GOLPH3, GOT2, GPX1, GPX4, GRSF1, GSPT1, GSTO1, GTF2A2, H3-3B, H4C3, HADHB,
HAX1, HDGF, HIF1A, HMGB1, HNRNPA2B1, HNRNPAB, HNRNPC, HNRNPK, HNRNPM, HNRNPU, HOXB2, HSBP1, HSD17B10, HSP90AA1, HSP90AB1, HSPA8, HSPA9, HSPD1, HSPE1, HSPH1, IARS1, ID2, IDH1, IDH3B, IDI1,
ILF2, IMPDH2, IRAK1, ITGAE, JPT1, KARS1, KHSRP, KRT18, KRT19, LAMC1, LDHA, LDHB, LGALS3BP, LSM3, LSM4, LTA4H, MAGED1, MANF, MAP2K2, MAPRE2, MARCKSL1, MAZ, MBD3, MCCC2, MCM2,
MDH1, MDH2, MIF, MLF2, MORF4L2, MPHOSPH6, MRPL3, MRPS12, MRPS7, MTCH2, MTHFD1, MTHFD2, MTX1, MXRA7, NAE1, NARS1, NDUFA9, NDUFAB1, NDUFB11, NDUFB4, NDUFB6, NDUFB8, NDUFC2, NDUFS2, NDUFS5,
NDUFS6, NDUFV2, NGRN, NME1, NME1-NME2, NOMO2, NOP56, NUDC, NUTF2, OAZ1, ODC1, P4HB, PABPC1, PABPC3, PABPC4, PAICS, PARK7, PARP1, PCBP1, PCNA, PDF, PDHA1, PDHB, PFN1, PFN2,
PGAM1, PGK1, PHB1, PHB2, PHGDH, PKM, PLK1, POLE3, POLR2C, POLR2E, POLR2F, POLR2I, POLR3K, POP7, PPIB, PPIF, PPP2CA, PPP2R2A, PPP4C, PRDX1, PRDX2, PRDX3, PRDX4, PRDX6, PRMT1,
PRMT5, PRPF8, PRPS1, PRSS23, PSAT1, PSMA2, PSMA3, PSMA4, PSMB1, PSMB2, PSMB3, PSMB5, PSMB7, PSMC1, PSMC2, PSMC4, PSMC5, PSMD11, PSMD12, PSMD14, PSMD2, PSMD3, PSMD7, PSMD8, PSME2,
PSMG1, PTBP1, PTDSS1, PTGES3, PTTG1, PWP1, RAB11A, RAB8A, RABAC1, RAN, RANBP1, RARS1, RBM3, RBMX, RHOA, RNH1, RNPS1, RPA3, RPL13, RPL14, RPL15, RPL18AP3, RPL24, RPL29, RPL32,
RPL35, RPL36A, RPL8, RPN2, RPS14, RPS15, RPS6, RPS7, RRAGA, RTCB, RUVBL1, RUVBL2, SCAMP3, SCD, SEC13, SEC61A1, SELENOT, SEPTIN9, SF1, SF3A1, SF3B3, SLC25A3, SLC25A5, SLC35B1, SLC6A8,
SLIT2, SNRPA, SNRPB, SNRPD3, SNRPE, SNRPF, SNRPG, SNU13, SOD1, SQLE, SRM, SRP19, SRP72, SRPRA, SRPRB, SRSF1, SRSF2, SRSF9, SSBP1, SSR4, STOML2, STRAP, SUB1, SUCLG1, SULT1A1,
SUMO1, SUPT16H, TARS1, TBCA, TBCB, TFRC, TIMM13, TIMM17B, TIMM23, TIMM8B, TKT, TMED2, TMED9, TMEM147, TOMM20, TOMM22, TPI1, TPX2, TRA2B, TRAP1, TRIP13, TUBB4B, TUBG1, TUFM, TXN,
TXNL4A, U2AF1, UBA1, UBE2D3, UBE2I, UBE2L3, UBE2S, UFD1, UQCR10, UQCR11, UQCRC1, UQCRC2, UQCRFS1, UQCRH, UQCRQ, USP14, UXT, VAMP3, VBP1, VCAN, VCP, VDAC1, VDAC3, VPS4A, XRCC5,
XRCC6, YARS1, YBX1, YWHAQ, YWHAZ, ZFR, ZMPSTE24, ZNF207
